Set: CPC006 SKLU1 6H-zm 336372-102.71
Species: Homo sapiens
Database: Enrichr library LINCS L1000 Chem Pert
Set type: genes differentially expressed after treatment with a drug or compound
Resource: https://clue.io/

Up-regulated or higher (87):
CASP1, PIGF, DRD1, SYNRG, FBXO9, ATXN10, ZNF79, GNL3L, KIF15, CRY2, TAOK2, PPP2R3B, DNM1L, COLGALT2, ETF1, CYP2A7P1, YRDC, KLHL22, EIF6, B4GALT3, PNMA2, RASGRF1, FERMT2, AP3S2, RTN3,
BCAT2, INF2, NR0B2, NPM1, ARID4B, NOX4, REEP5, IGFBP1, ATOSB, ZNF783, TRIM13, LEPR, HUS1, NR0B1, ZNHIT6, AAGAB, LAMA2, NOL3, NUDT21, ABHD2, ZNHIT2, CTNNA1, NRG1, CDC42SE1, HSP90B1,
SHTN1, CA4, GATA1, GAA, TATDN2, XK, BCL2, HRC, CA14, ADAP1, ING1, JMJD7, NFKBIB, DNAJB4, MACROH2A1, WASHC3, IL13RA1, ZNHIT3, NPRL3, DDR2, ARMH3, CCDC25, RELB, LMO4, KIF22,
SLC5A6, MVB12B, KIF5C, CFLAR, TSEN2, ITSN2, ALDH3A1, P2RY2, SEC63, ZNF492, NPM3, NPAS2

Down-regulated or lower (53):
- CALU (calumenin)
- ETHE1 (ETHE1 persulfide dioxygenase)
- RPN1 (ribophorin I)
- TBPL1 (TATA-box binding protein like 1)
- EFCAB11 (EF-hand calcium binding domain 11)
- CAPN1 (calpain 1)
- AAK1 (AP2 associated kinase 1)
- EGFR (epidermal growth factor receptor)
- ISYNA1 (inositol-3-phosphate synthase 1)
- MIF (macrophage migration inhibitory factor)
- HCG4B (HLA complex group 4B)
- IGF2BP2 (insulin like growth factor 2 mRNA binding protein 2)
- ARHGAP35 (Rho GTPase activating protein 35)
- SEC22B (SEC22 homolog B, vesicle trafficking protein)
- COL6A1 (collagen type VI alpha 1 chain)
- TSPAN4 (tetraspanin 4)
- BLVRA (biliverdin reductase A)
- COG7 (component of oligomeric golgi complex 7)
- PPIL2 (peptidylprolyl isomerase like 2)
- DUT (deoxyuridine triphosphatase)
- DKK3 (dickkopf Wnt signaling pathway inhibitor 3)
- ATP6V1D (ATPase H+ transporting V1 subunit D)
- TUBB6 (tubulin beta 6 class V)
- OXCT1 (3-oxoacid CoA-transferase 1)
- ASIC2 (acid sensing ion channel subunit 2)
- GATA4 (GATA binding protein 4)
- CUL4B (cullin 4B)
- DOK4 (docking protein 4)
- BFSP2 (beaded filament structural protein 2)
- CPEB3 (cytoplasmic polyadenylation element binding protein 3)
- ASMT (acetylserotonin O-methyltransferase)
- JMJD6 (jumonji domain containing 6, arginine demethylase and lysine hydroxylase)
- FEV (FEV transcription factor, ETS family member)
- EPAS1 (endothelial PAS domain protein 1)
- TNFRSF4 (TNF receptor superfamily member 4)
- ASGR1 (asialoglycoprotein receptor 1)
- FBXO38 (F-box protein 38)
- ALX1 (ALX homeobox 1)
- PLSCR1 (phospholipid scramblase 1)
- CDC14A (cell division cycle 14A)
- CD164 (CD164 molecule)
- CYP39A1 (cytochrome P450 family 39 subfamily A member 1)
- DUSP4 (dual specificity phosphatase 4)
- UTP25 (UTP25 small subunit processome component)
- ELAVL1 (ELAV like RNA binding protein 1)
- EHMT1 (euchromatic histone lysine methyltransferase 1)
- PCLAF (PCNA clamp associated factor)
- CDC123 (cell division cycle 123)
- LSM14A (LSM14A mRNA processing body assembly factor)
- CCL5 (C-C motif chemokine ligand 5)
- COPA (coat protein complex I subunit alpha)
- DDX3X (DEAD-box helicase 3 X-linked)
- ANK2 (ankyrin 2)
